# FBXO10

Organism: Homo sapiens
Source: CM4AI KOLF21J CRISPRi Gene Perturbation Atlas, Harmonizome

Up-regulated genes (212):
GLT6D1, PSTPIP1, CDIP1, NMUR1, OR8D4, HEMK1, OCM2, FHOD3, AQP1, MYO1D, CHP2, OR9Q1, NR4A3, MMP13, ASB5, SCRT2, BACH2, BTC, TGM4, SMIM22, CLEC6A, KCNG2, CLK4, CCR4, GTSF1,
MAP3K7CL, ZMYND15, KCNN4, KLHL27, APOL6, ACOT1, CCDC191, NLRP3, PF4V1, CCDC70, LAMTOR3, TXNL4A, CNIH4, CXCL1, MEIG1, NOBOX, TPTE, C9orf152, KIF19, FAM240C, DDI1, DEFB126, GUCA1B, AK1, ZNF839,
DCHS2, LCT, SPDYE8, DDN, TNS4, PVRIG, CYP3A4, TPD52L1, CD6, ERFE, AQP7, CRYBB2, GBP6, IGFL3, SEMA3G, GPR75, GABRA6, MYH13, BRINP2, LANCL3, ITGBL1, ASB4, GPR52, CLEC20A, FAM43A,
PAX3, ARSI, TTLL6, PLEK2, EMILIN1, OXER1, HS3ST6, GRIPAP1, FRY, PCP2, MCHR2, TXNDC8, GBX2, TMEM53, IFIT2, TMIGD3, SLC22A24, MS4A13, R3HDML, TOMM20L, FAM221B, ZMYM4, RHOXF2B, ABCB11, PAM,
DIO3, NFE2L1, HLF, IZUMO4, AKR1B15, CD300LF, DAPP1, CRH, GRAPL, TREML1, LOC124906892, CES4A, TMEM184A, CDK16, KCNJ5, CCDC152, ASCC1, SOSTDC1, DDX53, TMEM200A, TANK, SLFN14, BATF2, MAX, CIMAP1A,
C22orf31, NHLRC1, POU4F1, WFDC11, TRIM60, DEUP1, QTRT2, SEPTIN14, MUC6, INSYN1, LRRC14B, CLDN15, GRXCR2, CLEC4G, CERS3, ALOXE3, WNT7B, ZNF671, KLHDC1, SLC25A34, C1orf105, MFAP5, CHRFAM7A, XKR9, LAMB4,
CRYM, MS4A18, SACK1C, ABCA9, CAGE1, PSKH1, HNF1B, MYOCD, ADAM2, A3GALT2, C11orf96, IL17REL, AHSP, SRPK3, GOLGA6D, THSD8, TRIM15, TLR6, LRRC8B, IRX5, FHL5, ITPA, ADGRG7, SPACA5, SPNS2,
MUS81, MAG, H1-6, ZNF366, TSLIG1, CHRNA1, SCN10A, SAMD9, PXT1, VSX2, ZNF253, PLPP4, THSD1, TMEM171, ASB10, SLITRK5, CFHR4, ITPKA, HSF4, CYP4B1, APOBEC3H, ANAPC2, SAMD11, ODAD1, HYAL1,
KCNK16, COL9A2, SMPD3, PERM1, NLRP6, ALDH3A1, MAGEB2, DDX24, LGALS1, TBX10, RASSF6, SPMIP3
